Set: LJP008 HA1E 24H-(+)-JQ1-0.37
Species: Homo sapiens
Database: Enrichr library LINCS L1000 Chem Pert
Set type: genes differentially expressed after treatment with a drug or compound
Resource: https://clue.io/

Up-regulated or higher (96):
ABAT, ABCG1, ACKR3, ADH1B, ADI1, ADIRF, AGT, AKR1B10, AKR7A2, AKR7A3, ALDH3A2, AREG, ASCL1, ASS1, ATF3, AXIN1, BBLN, BLNK, BTG1, BTG2, C14orf132, CAMK2N1, CCDC85B, CD24, CDC50B,
CDH1, CDKN1A, CES1, CIRBP, COL4A5, CXADR, EMP2, ENAH, EPHX1, FBLN1, FYN, GAGE3, GNA11, H1-2, H2AC6, H2BC12, H2BC12L, H2BC4, H2BC5, H2BC7, H2BC8, HOOK2, HOXA10, HOXA5, HSD17B2,
ID1, IFI6, IL13RA2, IMPA2, ISG15, ISYNA1, KIF2C, KIF5C, L1CAM, LAMA3, LMO3, LUM, MAN1A1, MAN2A1, METRN, MTDH, MYO6, NMU, NR4A2, ORM1, OSR2, PDPK1, PGAP1, PNKP, PRKAR2B,
PSIP1, PTGS1, REC8, RGS2, RPS6KA1, RPS6KA5, SAT1, SCNN1A, SELENOP, SI, SLC1A1, STXBP1, SULF1, TFRC, TIAM1, TM7SF2, TMT1A, TOB1, TXNRD1, UGT2B17, ZNF331

Down-regulated or lower (99):
ACAA2, ADAM12, AK4, ALDH3A1, ANPEP, ANXA1, APOD, AQP3, ARHGDIB, AUTS2, AZGP1, BASP1, BCAT1, CADPS2, CAP2, CCL19, CCL2, CFLAR, CSGALNACT1, CST1, CST7, CXCL10, CXCL11, CXCL12, CXCL14,
CXCL5, CXCL8, CXCL9, DLC1, DOCK10, EDN1, EGF, EIF5A, EMP3, FABP5, FABP7, FKBP11, FOSL1, GBP1, GBP2, GLUL, GTF3A, GZMA, GZMB, GZMH, HLA-DQA1, HLA-DQB1, HMGCS1, ICAM1, IFRD2,
IGFBP3, IL32, JMJD6, KRT14, KRT17, KRT6B, LMAN1, LOX, MAFB, MAFF, ME1, MICALL1, MOK, MTMR2, NFKBIA, NIBAN1, NKX3-1, NREP, P2RX5, PDGFC, PHLDA1, PIP, PLAAT4, PLTP, POLE2,
PRF1, PRSS23, PSMB8, PYCR1, RAD23B, RCN1, REEP5, S100A11, S100A2, SERPINE1, SLAMF8, SLC1A3, SLCO1B3, SORBS3, STC1, SUB1, TARP, TM4SF1, TNFAIP6, TPM1, TPM4, TRBC1, XBP1, XPO7
